Organism: Homo sapiens
Source: Enrichr library LINCS L1000 Chem Pert Consensus Sigs
Set type: genes differentially expressed after treatment with a drug or compound
Resource: https://maayanlab.cloud/sigcom-lincs/#/Download

Up-regulated or higher (245):
IGHMBP2, STEAP3, HLA-B, ADGRE2, CADM1, GPX7, PDE10A, PRR11, EIF5A, SCD5, CCNL1, NOTCH1, TLE2, AMD1, MAP4K3, SCARB1, TIPARP, ALDOA, SACS, ATP5F1D, MPPED2, BIRC2, SORBS3, SPOCK1, ADAT1,
RBP4, GNAI1, UCHL3, TCF4, INPP5A, MTCL1, PPP1R14B, EEF1A2, OLFM4, TMEM165, KLC2, PNISR, ZSCAN18, ALDH3A1, SLC5A6, SPON2, SLC19A1, FRZB, PPP3CA, RAB3B, FHL1, PHACTR2, CCNE1, HSPB8, ATP8B1,
MGP, CD74, MN1, NOSIP, PPP1R1A, APOLD1, PTCH1, AK1, CCND3, UBE2E1, HS2ST1, SLIT2, SIK1, SCUBE2, PRKD3, OPHN1, MARCKSL1, STK25, ZMAT3, SRGN, MT1M, AKAP7, FBXW12, LMNB2, CXCL1,
CXCL2, ZNF423, MYBL1, SLC25A37, SPHK1, NKX3-1, LAMA4, CYBA, BID, FOXF1, SIX1, NID1, ID2, FGF13, DMAC2L, TP53I3, ABCC5, CSGALNACT1, AMDHD2, MXRA5, ZNF160, PNN, CPT1A, PSCA, MRPL12,
TRPC1, GABRE, AKR1C1, ELK3, LSM5, DIXDC1, NPIPB3, TBX3, TMSB15A, SAFB2, RTN1, LYZ, UST, OGDH, CDKN1B, RABEP2, ZNF91, VAMP1, MAFB, ITGA6, TCF7, DCPH1, LAMB1, HNRNPH1, TEX10,
MTF2, KANK1, ISCA1, PLXNC1, PRKCZ, STC2, MSMB, BOP1, NEFH, NAA40, SYBU, RALA, MCUB, GJA1, MAMLD1, RGS5, HLA-F, XYLT1, FAIM, HAUS2, SOD2, RFX5, LRPAP1, CTSE, IFRD2,
ASPH, PPIF, EFNB3, TMEM243, TAP1, LOXL2, ID3, DNAJA3, RANBP6, PTPRD, CTBP1, AZGP1, AKR1C2, SUSD5, MRPL28, CKS2, ZBTB20, SERPINA1, VPS51, REV1, MBOAT7, TAC1, TNS3, LY6E, KYNU,
ATP6V1D, NT5DC2, MPZL2, EFHD2, MGRN1, PDLIM5, CCL20, TCIM, HS3ST3A1, MAPK9, PLIN2, COL6A2, HEBP2, KIF5B, GTF2H3, UCP2, ARG2, VPS28, TLE5, CSK, GALNT6, SH3BP4, ID1, LAMP5, IL1R1,
ELAC2, TGFB1, SLC26A2, MRPS34, PCNA, PRPF4, LPGAT1, GNG10, COL5A1, ZMYM2, S100P, ZNF721, PRDX2, REEP1, ANOS1, DMTF1, TM9SF3, HLA-C, ATP1B3, ADCY9, CYP1A1, PLAC8, TNFRSF21, SFRP1, DTX4,
LSM7, HMGN3, DBN1, LCN2, CD320, TSC22D2, ABHD18, HELLS, ERG, PERP, UBE2S, FBN2, RGCC, GRIA2, TIMM13, FMO2, HES1, PLCB1, FBLN2, KIF18B

Down-regulated or lower (246):
RNASET2, SCD, FST, SCG2, GATM, KRT19, GIMAP6, MAOA, IFIH1, DHCR24, STARD3, SPINT2, XBP1, NFE2L1, WNK1, IFIT2, LDLR, HMGCS1, EMX2, COPA, SERPINE2, S100A10, TRIB3, SLA, FN1,
TFPI2, ADGRG1, LIMA1, ARHGAP15, AK4, NIPSNAP1, CHAC1, HSD17B11, UBE3B, FCGBP, RPN2, BCHE, DNMBP, GRB7, UFC1, ABLIM1, ENC1, CA12, TIMM22, DNAJB2, ALDH6A1, ZFP36L2, RTN3, FBXL7, CSF1,
CD86, APOC2, THBS1, NUPR1, LY96, KLHDC8A, CLCA1, GSTZ1, SLC4A4, ATP5PD, LCP2, CNOT4, ATF4, CALB1, IRS2, ESRP1, DKK1, SQSTM1, HSD11B1, CDK5RAP3, BICD1, PTRH2, LAMTOR5, PTX3, BAMBI,
CHST7, PTGER4, IFIT1, SMAD1, GALC, GAS6, MRPS16, IL2RG, HERC5, RNASE1, TRAF1, AGR2, GIMAP4, APOBEC3G, TES, MTMR4, SYNGR2, ITGB4, PRDX4, RETREG3, ZNF24, SQLE, MGST3, ERBB4, ANK2,
PIGV, COL4A5, WT1, UCHL1, CCL17, HNMT, TACSTD2, LCP1, CAST, MAGEA6, HOXB7, SLC1A4, GFAP, SUN1, CX3CR1, CST7, CHEK1, CCL22, SNAP25, CREG1, ACSM3, CCR7, PDLIM4, BTG1, CTNNAL1,
CCNA1, EIF3D, BATF3, NUSAP1, EVI2A, MSMO1, P3H2, PEA15, PLAT, MKNK1, RAI14, SGCB, DHDDS, HMGCR, DNAJB9, MAPKAPK5, MXI1, CD40, NUP85, CD14, ACTG2, SAP30BP, TNFSF10, PSAT1, LEPR,
NCKAP1L, NRIP1, MAGEA3, PRUNE2, S100A7, IDI1, GFOD1, FKBP5, DEPP1, ENO2, CXCL11, CYP51A1, FABP7, EIF2AK1, NSDHL, KIFAP3, IL15, SLC7A5, PCDH9, WBP2, IARS2, ZNF185, GPR65, ACOX2, CASC3,
CIAO3, CHL1, ZG16, IFIT3, SPINK4, MYB, LRRN3, HMGCL, P4HA1, TUBB2A, ARL4A, ISG20, PRR15L, WASF2, NT5E, SMC1A, CTH, PGAP3, ZBTB35, ZMYND8, CD69, ANG, CXADR, S100A14, TUBA1A,
SLC2A10, ASNS, CXCL10, THEMIS2, PIP, TSPAN8, OAS2, RTP4, ARNT2, SORL1, ACLY, LGALS8, SLC37A4, PAPSS2, P2RX4, GALNT3, PTGIS, ALDOC, KDM5A, EFNB2, IGFBP2, CCND2, DDAH1, PDLIM1, CHD1L,
CETN2, RNASE6, RPA2, WIPI1, RBP1, TREM2, XCL1, PCYOX1L, SNX11, ADH1B, DRC9, MAOB, DAZAP2, IFI44L, BHLHE41, HAUS4, DIPK1A, BBOX1, EPHX1, GCA, TRIB2

Gene set: Abiraterone
